Organism: Homo sapiens
Source: DSigDB
Evidence: expression signature from Connectivity Map microarrays

Up in MCF7 cells (10):
- TNFAIP3 (TNF alpha induced protein 3)
- EGR1 (early growth response 1)
- MAFF (MAF bZIP transcription factor F)
- EGR3 (early growth response 3)
- JUN (Jun proto-oncogene, AP-1 transcription factor subunit)
- DUSP1 (dual specificity phosphatase 1)
- FOS (Fos proto-oncogene, AP-1 transcription factor subunit)
- HSPA6 (heat shock protein family A (Hsp70) member 6)
- DDIT3 (DNA damage inducible transcript 3)
- ATF3 (activating transcription factor 3)

Up in PC3 cells (4):
- PTHLH (parathyroid hormone like hormone)
- PLA2G4A (phospholipase A2 group IVA)
- ATF3 (activating transcription factor 3)
- GPRC5A (G protein-coupled receptor class C group 5 member A)

Compound: dienestrol
